Organism: Homo sapiens
Source: Enrichr library LINCS L1000 Chem Pert
Set type: genes differentially expressed after treatment with a drug or compound
Resource: https://clue.io/

Up-regulated or higher (65):
MARS1, ATP2A3, PRDX3, TACC2, NPAS1, ICAM2, BRD3OS, NEU2, RARB, PSMG1, ANO10, TRAPPC3, HUS1, IDH3A, CLIP1, TAX1BP1, AASS, RETREG2, ARMC6, AAK1, CDKN1C, ALDH3A2, CASKIN2, ACTL7A, ALG8,
RANBP9, CNPPD1, GUF1, HUNK, RBCK1, P2RY2, PNLIPRP2, AURKA, ATP1A1, NOS3, MRM1, DNTTIP2, EIF4B, TALDO1, APOE, TANC2, PTGDR, ALOX5AP, FUBP1, CNOT1, GAPDH, ZWINT, CDC14A, NOP14-AS1, JPT2,
P2RY14, H4C4, CHRD, DNAJC6, APMAP, CIRBP, NALF2, IL16, HEXB, FLJ42627, CCR9, ITGB3, EPB41L1, DNMT1, DCAF11

Down-regulated or lower (41):
- CD84 (CD84 molecule)
- FHL1 (four and a half LIM domains 1)
- ACOT13 (acyl-CoA thioesterase 13)
- CDKL5 (cyclin dependent kinase like 5)
- CD86 (CD86 molecule)
- EGFR (epidermal growth factor receptor)
- OXCT1 (3-oxoacid CoA-transferase 1)
- DAXX (death domain associated protein)
- CDC40 (cell division cycle 40)
- ERAP1 (endoplasmic reticulum aminopeptidase 1)
- EIF4G1 (eukaryotic translation initiation factor 4 gamma 1)
- ATP5MJ (ATP synthase membrane subunit j)
- NIPSNAP1 (nipsnap homolog 1)
- ASB1 (ankyrin repeat and SOCS box containing 1)
- ARHGAP25 (Rho GTPase activating protein 25)
- RPN1 (ribophorin I)
- BABAM2 (BRISC and BRCA1 A complex member 2)
- C2CD2 (C2 calcium dependent domain containing 2)
- BTN3A1 (butyrophilin subfamily 3 member A1)
- HROB (homologous recombination factor with OB-fold)
- CASC3 (CASC3 exon junction complex subunit)
- CTDP1 (CTD phosphatase 1)
- ZNF862 (zinc finger protein 862)
- MTNAP1 (mitochondrial nucleoid associated protein 1)
- ITGB5 (integrin subunit beta 5)
- TIMM9 (translocase of inner mitochondrial membrane 9)
- STAT5B (signal transducer and activator of transcription 5B)
- CNIH1 (cornichon family member 1)
- ZMIZ1 (zinc finger MIZ-type containing 1)
- TENT4A (terminal nucleotidyltransferase 4A)
- ATP2B2 (ATPase plasma membrane Ca2+ transporting 2)
- MELK (maternal embryonic leucine zipper kinase)
- ESRRA (estrogen related receptor alpha)
- ANGPT2 (angiopoietin 2)
- IL13RA1 (interleukin 13 receptor subunit alpha 1)
- SHTN1 (shootin 1)
- SMIM8 (small integral membrane protein 8)
- GTF2A1 (general transcription factor IIA subunit 1)
- DDR1 (discoidin domain receptor tyrosine kinase 1)
- ITGA2B (integrin subunit alpha 2b)
- AP1M2 (adaptor related protein complex 1 subunit mu 2)

Gene list: CPD001 PC3 24H-methotrexate-10.0
